Organism: Homo sapiens
Source: Enrichr library LINCS L1000 Chem Pert
Set type: genes differentially expressed after treatment with a drug or compound
Resource: https://clue.io/

Up-regulated or higher (19):
- IDS (iduronate 2-sulfatase)
- MT1F (metallothionein 1F)
- SAT1 (spermidine/spermine N1-acetyltransferase 1)
- MMP7 (matrix metallopeptidase 7)
- MT1HL1 (metallothionein 1H like 1)
- SFRP1 (secreted frizzled related protein 1)
- EGR1 (early growth response 1)
- SPARC (secreted protein acidic and cysteine rich)
- FXYD5 (FXYD domain containing ion transport regulator 5)
- FN1 (fibronectin 1)
- TNC (tenascin C)
- CCND2 (cyclin D2)
- MT1X (metallothionein 1X)
- DUSP4 (dual specificity phosphatase 4)
- ABCC5 (ATP binding cassette subfamily C member 5)
- MT1G (metallothionein 1G)
- PLAU (plasminogen activator, urokinase)
- MT1H (metallothionein 1H)
- LDLR (low density lipoprotein receptor)

Down-regulated or lower (29):
SPARCL1, SATB1, ADH1B, FCN1, IGKC, DPYD, DCN, NR2F1, GJA1, TGFB3, CD36, LAMA4, ADRB2, PAPSS2, EXPH5, LYZ, KLK11, LRRC17, SYBU, CA12, DLD, XIST, SLIT2, C1QA, CD14,
KCTD12, GNAI1, PTGER4, NFATC3

Gene list: LJP006 MCF7 24H-imatinib-10
